Mecom expression by viral transduction mouse GSE22434 sample 1345
Mus musculus, Enrichr library Gene Perturbations from GEO

Study: GSE22434
Set type: genes differentially expressed after knockdown, knockout, mutation or overexpression of the named gene
Resource: http://www.ncbi.nlm.nih.gov/geo/

Up-regulated or higher (356):
1700008O03Rik, 1700020A23Rik, 1700071K01Rik, 1810055G02Rik, 1810062O18Rik, 2010001K21Rik, 2310001K24Rik, 2310050P20Rik, 2310066F23Rik, 2310079F09Rik, 2510002D24Rik, 4633402D09Rik, 4732423E21Rik, 4930455C13Rik, 4930458K08Rik, 4930511E03Rik, 4933405L10Rik, 4933411D12Rik, 6330407A03Rik, 6330417A16Rik, 6430501K19Rik, 6530403M18Rik, 8030498B09Rik, 9030607L02Rik, 9430064I24Rik,
A130001G05Rik, A130088B03Rik, A930041H05Rik, AA408251, AA409587, AA415437, Adamts1, Adat3, AI450241, AI481207, AI846148, Prg3, AIM1, Alkbh2, Alkbh7, Anks1, Ap2s1, Aprt, Aptx, Arhgdia, Arhgef39, Armcx1, Armcx6, Arpc4, Atg101,
Atg2a, Atp23, Atp2b4, Atp5f1d, Atpaf2, Aup1, Aven, AW061096, B4galt3, BB212172, BC068281, Bcat1, Bnip1, Borcs6, Bst2, Camp, Ccdc61, Ccl17, Ccl27al, Ccl27b, Ccl5, Ccnk, Ccr7, Ccs, Cd3g,
Cd7, Cd74, Cd79a, Cdc25b, Cdc37, Cdc42ep4, Cdkn2d, Cenpn, Chac1, Chi3l1, Chlsn, Ciao2b, Cirbp, Ckb, Clec2d, Clic3, Clu, Clybl, Cox6a2, Cox6b2, Cox8b, Cplx3, Crip1, Crispld2, Crybg2,
Csad, Csrnp1, Ctnnd2, Cuta, Cyp26b1, Cyth4, Cytl1, D18Ertd169e, D330013E07Rik, D5Ertd683e, D630039A03Rik, D730002M21Rik, D830039M14Rik, D8Ertd738e, Dctd, Dctn1, Dmap1, Dnmt3l, Dntt, Dusp4, E130006N16RIK, E2f4, E430022K19Rik, Efcc1, Egf,
Eif3b, Elof1, Eml2, Epb41l4a, Erdr1x, Faap24, Fam110a, Fastk, Fbp1, Fbxl15, Fbxl6, Fdxr, Fhl3, Fhod3, Fis1, Fitm2, Frmd8, Galk1, Galnt12, Gc, Gbp4, Gimap5, Gins2, Gipc1, Gjb3,
Gm10658, Gm11772, Gm12481, Gm13012, Gm20555, Gm2192, Gm36856, Gm4354, Gm8096, Gm8801, Gna15, Gnat2, Gpn2, Gpr155, Gpr31b, Gpr68, Gprasp1, Gstt2, Gtse1, H2-Aa, H2-Ab1, H2-DMb2, H2-Eb1, H2-T11-ps, H2ac23,
Hagh, Havcr2, Hbb-b1, Hcls1, Hnf1a, Hspbp1, Dap, Idi2, Igf2bp2, Igkv6-23, Igkv8-30, Iglc3, Il1f10, Il4i1b, Il7r, Ino80e, Insl3, Insrr, Isyna1, Josd2, Jup, Kcne3, Kcnq1ot1, Kctd10, Kifc5b,
Klhl10, Klhl30, Klhl41, Klrd1, Lage3, Lcn2, Lhb, Lins1, Lmod1, LOC100504128, LOC433053, LOC664787, Lrrc47, Ltf, Lyl1, Lysmd1, Mapkapk2, Max, Maz, Mmp9, Mn1, Msrb2, Mtch1, Mthfsl, Mtnap1,
Naa10, Nat9, Ncln, Ndrg4, Ndufa11, Ndufaf3, Necab2, Nhp2, Nkg7, Nphs1, Ear2, Nsfl1c, Nudt3, Oaz1-ps, Oc90, Optc, Ostf1, Pard6a, Patl2, Pdhx, Pdlim2, Pef1, Pelo, Per1, Pfkl,
Pgls, Pierce1, Plekha7, Plppr3, Pold2, Ppp1r10, Ppp1r11, Ppp1r16b, Ppp1r37, Ppp2r5d, Ppp4c, Prg2, Prkcq, Prr5, Prss22, Prss36, Prx, Psenen, Psmb9, Ptprcap, Qpct, R3hcc1, Rab26os, Rabggta, Rbm20,
Rcc1l, Relt, Rex1bd, Rgl1, Rhox2a, Ring1, Rnaset2a, Rnd1, Rnf5, Rpp25l, Rrp36, Scd1, Sco2, Scube2, Sdc4, Sec14l2, Sgsm2, Sh3gl1, Shpk, Slc12a4, Slc15a1, Slc22a16, Slc25a45, Slc26a6, Slc35d3,
Slc46a3, Slc50a1, Slc9a1, Smim5, Smtn, Snhg12, Snx8, Spata2l, Spns1, Spr, Ssna1, Stfa2l1, Stfa3, Stxbp2, Svep1, Tacstd2, Tcstv6a, Tesk1, Tex264, Tfeb, Tha1, Timm13, Tk1, Tmem119, Tmem134,
Tmem256, Tmem40, Tnrc6c, Tomm34, Traf7, Trp53rkb, Trpd52l3, Tsacc, Tsen54, Tslp, Tuba8, U2af1l4, Unc119, Usf2, Usp5, Vars1, Vgll2, Vps37b, Wdsub1, Whr1, Xtbd1, Yars1, Yif1b, Zfp12, Zfp184,
Zfp473, Zfp575, Zfp691, Zfp934, Zfp963, Znrf3

Down-regulated or lower (244):
0610039K10Rik, 1500015A07Rik, 1700009J07Rik, 1700019M22Rik, 1700060J05Rik, 1700095A21Rik, 1700111E14Rik, 2310026I22Rik, 2310034G01Rik, 2610301H18Rik, 2810459M11Rik, 2900056L01Rik, 3110035C09Rik, 3830403N18Rik, 4833411I10Rik, 4921521C08Rik, 4930403D09Rik, 4930422C21Rik, 4930445K14Rik, 4930470P17Rik, 4930505O20Rik, 5430414B19Rik, 5530400C23Rik, 5730407M17Rik, 5730412P04Rik,
5730414N17Rik, 5830490A12Rik, 5930409G06Rik, 7630403G23Rik, 8430429K09Rik, 9030420N05Rik, 9130413E14Rik, 9230114K14Rik, 9330185C12Rik, 9430037O13Rik, 9530019H20Rik, A330084C13Rik, A430061O12Rik, A430081F14RIK, A730056I06Rik, A830010M09Rik, A930016O22Rik, Abca1, Actrt1, Adam26a, Adam32, AI120166, AI465300, AI607873, Akap14,
Anxa13, Armc2, Asgr2, Atf3, AU017263, Aurkc, AV039307, BC040756, Best1, Bex1, Birc2, Brwd3, Btbd35f5, C030034I22Rik, C1qb, C77534, C79246, C80143, C87033, C87414, Ccdc122, Ccdc90b, Cd5l, Cd69, Cd96,
Ceacam20, Cep290, Cfh, Clec4n, Cobll1, Cox7a1, Cpn2, Cxcl2, Ahrr, D030020J04Rik, D17Ertd589e, D2Ertd282e, D430013B06RIK, D5Ertd566e, D5Ertd615e, D6Ertd47e, D9Ertd292e, Dcaf4, Defa4, Depdc7, Dgki, Dusp1, DXErtd242e, Dzank1, Egr1,
Egr2, F12, Fam151b, Fam3b, Fam50b, Fas, Fbxw10, Fmn2, Fos, Foxd4, Fpgt, Gbp2, Ggh, Gm10375, Gm10762, GM11237, Gm14288, Gm14632, Gm16316, Gm16405, Gm19723, GM19773, Gm36723, Gm4117, Gm5089,
Gm6211, Gm9933, Gm9958, Gorab, Gpnmb, Gpr137b-ps, Gpr15, Gsdmc4, Gsta1, H2bc23, H2bc4, H3c7, Haao, Hic1, Hlcs, Hspa1l, Ier3, Ifi209, Ifit1, Ifit1bl1, Ifit3, Ift70a1, Igkv4-55, Jph4, Jun,
Kazald1, Kcnq1, Klk10, Klrb1c, Lgals3, LOC100040377, LOC100048884, LOC100504796, LOC552908, Lpcat2b, Lpl, Lrp4, Lrrc58, Mageb3, Map6, Marco, Mboat2, Med9os, Mmp8, Ms4a6b, Ms4a7, Mup10, Mup5, Mup7, Mybph,
Mycn, Myo3a, Nckap1, Nckap5, Neurl3, Nfkbiz, Nkapl, Nqo1, Nts, Or51b6, P2ry13, Pde8a, Pde8b, Pex12, Pgbd1, Pgk2, Phf8l, Pigm, Pinlyp, Pitpnm2os1, Pla2g7, Pramel13os, Prl2c3, Ptgs2, Rex2,
Rgs1, Rhbdf1, Rsad2, Rtl3, Scin, Sdr42e1, Serpine2, Sft2d3, Sgms1os1, Sh2d4a, Slc18b1, Nat2, Smc2os, Smco3, Spint1, Sprr2h, Stk3, Styxl1, Tecrl, Tekt2, Tgfbi, Tjp1, Tlr1, Tlr7, Tmeff1,
Tmem53, Trhde, Trpa1, Tspan6, Tspyl4, Tsx, Vmn1r148, Vmn1r54, Vmn1r90, Vwa1, Vwf, Wdr5b, Zbtb33, Zc4h2, Zfp119b, Zfp268, Zfp418, Zfp626, Zmat3
